# Malignant Pleural Effusion Mpe GSE136345 1

Organism: Mus musculus
Source: Enrichr library RNAseq Automatic GEO Signatures Mouse
Set type: genes differentially expressed between conditions of a GEO RNA-seq study

Up-regulated or higher (248):
1500009L16Rik 1700012B07Rik 4930550C14Rik Abcg3 Abhd15 Abi3bp Ablim3 Acot9 Acp3 Acsbg1 Acsl4 Acsm2 Actn2 Adam12 Adgrg5 Adgrl3 Agap1 AI661453 Ankrd35 Ankrd6 Apol7e Aqp3 Arnt2 Art2a Avpi1
B3galt2 Bicdl2 Bik Blk Bmal1 Capns2 Card10 Casp12 Casp4 Cd226 Cd40lg Cd48 Cd69 Cd96 Cdon Chi3l1 Clec12a Clnk Coro2b Cpm Crmp1 Cry1 Cryba4 Ctse Cxcr6
Cyp2s1 Cyp4f16 D16Ertd472e Daam1 Dennd4c Dgat1 Dkk3 Dock5 Dyrk3 Ehd3 Hlf Erbb2 Ermn Ern1 F2r F2rl2 F830016B08Rik Fbxo27 Fbxo30 Furin Gab3 Gabbr1 Gbp10 Gbp11 Gbp4
Gbp6 Gbp8 Gcnt2 Gm15446 Gm16042 Gm16867 Gm18752 Gm21742 Gm4761 Gm4841 Gm5970 Gm8891 Gm9961 Golm1 Gpr183 Gprin3 Gvin-ps2 Gvin-ps4 Hcn4 Icos Ide Ido1 Ifi208 Ifng Igsf9b
Iigp1 Iigp1c Il10 Il17a Il17rc Il17re Il18r1 Il1r1 Il22 Il23r Irf1 Irf4 Irs2 Islr Itgae Itgb4 Jaml Jcad Kcnk1 Kcnk5 Lingo4 Lpar6 Lrmda Lrp8 Lrrc75b
Ly6g5b Lysmd2 Mal Marchf3 Marveld1 Mid1 Mid1-ps1 Mmp25 Mrps5 Msc mt-Nd3 Mtcl1 Nebl Ngp Nr1d1 Nr1d2 Nr4a2 Nxnl2 Or13a27 Oser1 Pcdhgc3 Pde5a Phf21b Plcb4 Plcd1
Plekha6 Plekhf1 Plxnd1 Ppp1r14c Prelid2 Prr29 Prss12 Psd2 Ptpn4 Rab19 Ramp1 Rap1gap2 Rarg Rasa4 Rasgef1b Rbpms2 Rcbtb2 Rell1 Ren1 Rexo5 Rhobtb1 Riox2 Rln3 Rnf17 Rnf43
Rora Rorc RP23-284K1.5 Sack1a Scarf1 Scart1 Scart2 Scrt1 Sema4f Septin8 Serinc2 Serpinb1a Serpinb8 Shank2 Slamf1 Slamf9 Slc16a10 Slc20a1 Slc22a4 Slc27a6 Slc35f2 Slc6a13 Smyd1 Sntb1 Sowahc
Sox13 Speer1a Speer1b Speer1h Spon2 Sppl2b Srgap2 St3gal3 St6galnac1 St6galnac3 Stc2 Steap3 Synj2 Tagap Tbc1d2 Tdrd9 Tdrkh Tgtp1 Tgtp2 Thsd7b Tmem132a Tmem176a Tmem176b Tmem254 Tnfrsf25
Tns4 Trdc Trdv4 Trgc1 Trgc2 Trgc4 Trgv2 Trgv5 Trgv6 Trpm6 Tspan2 Tube1 Ugt1a2 Ugt1a5 Ugt1a6b Uhrf2 Vwa7 Xkr6 Zbtb16 Zfp268 Zfp462 Zfp951 Zfp992

Down-regulated or lower (250):
Aff3, Ccl24, LHFP, Ccdc80, Igkv10-96, Arrdc4, Inpp5a, Lox, Rida, Rab7b, Bend5, Dmrta1, Vav2, Abcg2, mt-Atp8, Sox4, Tnfrsf9, Gpr55, Kcnc3, Kit, Ly6k, Ripply3, Fcrl1, Cpne7, Nnt,
Spsb1, Adamts5, Adamts1, Jdp2, Tctn1, Tsga13, Stk11ip, Cul7, Cdk5rap1, Spmip4, Tpm1, Rragd, Gm15185, Pde2a, Cnbd2, C1qtnf6, Ror1, Acer2, Klrc2, Crispld2, Cd63, Rdh12, Slc18b1, Vmn2r26, Trnp1, Tspan13,
Qrfp, Prkch, Tgfb2, Fam184a, Tmprss3, Mapk12, Pou6f1, Tbata, Lix1, Hdc, Mapk11, Cacna1h, H2az2, Spag16, N4bp2, Atp1b1, Hhipl1, Itih5, Shank1, Ugt1a7c, Gabrb1, Slit3, Dennd3, Abhd4, Pakap,
Gm9696, Sesn2, Ccdc116, Lcn2, Trim2, Islr2, Twsg1, Amdhd1, Ttc28, Cd2, C1qtnf12, Me3, Eps8l1, 1700025G04Rik, Rbp1, Slc6a19, Ptk7, Npm3, 2900026A02Rik, Plcd3, Dbi, Sorcs2, Epcam, Map3k9, Gas6,
Fbxw21, Tmprss11a, Dock9, Tmem198, Ccn4, Mmp15, Smpd3, Chd9, GM10172, Izumo1r, Padi2, Ptpdc1, Ap1m2, Sall2, Txnip, Slc22a17, Lrrn4cl, Sele, Pglyrp1, Acbd4, Oaz2, Rflnb, Ank2, Dgat2, mt-Nd6,
Cxcl3, Ighv6-3, Obox3, Fabp4, Cr2, Ldlrap1, Il9r, Igkv6-23, Crb1-ps, Col1a1, Klhl41, Hvcn1, Lad1, Ebf1, Rasgrp3, AW822252, Ston1, Camk2b, Tmem9, Atp1a2, Gramd4, Gm4956, Mical3, Trim7, Tspear,
Col1a2, Cxxc5, St6gal1, Serpine2, Miga1, Cxcr2, Selenon, Gata1, Whrn, Usp11, Spire1, Slc7a13, Gm18558, Tulp4, Lzts1, Slc14a1, Fcmr, Gm28438, Zfp395, Igsf3, Zfp629, Zcwpw1, Hspa12a, Gm7337, Plagl1,
Ric3, C1ql3, Sh3pxd2a, Col3a1, Sbk1, Mybpc2, Igkv8-24, Pmepa1, Itm2c, Gm15823, Col18a1, Ctsw, Adam23, Ubac2, Mxra8, Rbm11, Gm3755, Chl1, Cep85, Mcm6, Elovl6, Ypel2, Lgals7, Zbtb20, 1700048O20Rik,
Pramel7, Pck2, Nsg2, Dynlt1b, Ppp2r3a, Cldn1, Ccdc136, Mgp, Col5a2, Cfap77, H2-Ob, Cd81, Rhbdf1, Ikzf4, 1110032F04Rik, Pcdhb5, Nfia, Cd59a, Bfsp2, Maml3, Phlpp1, Stk32c, Me1, Ppm1j, Fibcd1,
Tnfrsf18, Gm12792, Padi1, Tspan32, Zcchc18, Klhl32, Slc25a27, Tmem181a, Syn3, Ddah2, Bcl2, mt-Nd5, Col6a2, Ighd, Tnnc1, Sh3gl3, Pdpn, Stra6, Gm15304, Ankrd55, Phldb2, Ctla2a, Arl5a, Tmem181b-ps

Study: GSE136345
